Capmatinib_SW 1271
Homo sapiens, Harmonizome dataset Tahoe Therapeutics Tahoe 100M Perturbation Atlas

Capmatinib perturbation in SW 1271 cell line (Tahoe Therapeutics)

Set type: drug perturbation
Association: gene-drug perturbation associations by differential expression of gene following drug perturbation
Measurement: gene expression by RNA-seq

Increased expression (100):
- SQSTM1 (sequestosome 1)
- ZSWIM6 (zinc finger SWIM-type containing 6)
- INTS6 (integrator complex subunit 6)
- HSP90AA1 (heat shock protein 90 alpha family class A member 1)
- ABTB2 (ankyrin repeat and BTB domain containing 2)
- CRIM1 (cysteine rich transmembrane BMP regulator 1)
- HNRNPH1 (heterogeneous nuclear ribonucleoprotein H1)
- CSNK1A1 (casein kinase 1 alpha 1)
- IL6ST (interleukin 6 cytokine family signal transducer)
- BIRC3 (baculoviral IAP repeat containing 3)
- PCLO (piccolo presynaptic cytomatrix protein)
- IFIT2 (interferon induced protein with tetratricopeptide repeats 2)
- GPHN (gephyrin)
- TXNRD1 (thioredoxin reductase 1)
- CCL5 (C-C motif chemokine ligand 5)
- ABL2 (ABL proto-oncogene 2, non-receptor tyrosine kinase)
- DLGAP4 (DLG associated protein 4)
- SPTAN1 (spectrin alpha, non-erythrocytic 1)
- STAT3 (signal transducer and activator of transcription 3)
- BRD2 (bromodomain containing 2)
- MBNL2 (muscleblind like splicing regulator 2)
- IMMP2L (inner mitochondrial membrane peptidase subunit 2)
- PARP14 (poly(ADP-ribose) polymerase family member 14)
- BICD1 (BICD cargo adaptor 1)
- ZC3H12B (zinc finger CCCH-type containing 12B)
- ANKRD33B (ankyrin repeat domain 33B)
- ARL15 (ARF like GTPase 15)
- DENND4A (DENN domain containing 4A)
- CALR (calreticulin)
- ANKRD28 (ankyrin repeat domain 28)
- TLE4 (TLE family member 4, transcriptional corepressor)
- RPL36 (ribosomal protein L36)
- RPS12 (ribosomal protein S12)
- CREBBP (CREB binding lysine acetyltransferase)
- SIK2 (salt inducible kinase 2)
- STAU1 (staufen double-stranded RNA binding protein 1)
- CENPP (centromere protein P)
- TAF1D (TATA-box binding protein associated factor, RNA polymerase I subunit D)
- HERC1 (HECT and RLD domain containing E3 ubiquitin protein ligase family member 1)
- AEBP2 (AE binding protein 2)
- NR1D2 (nuclear receptor subfamily 1 group D member 2)
- ATP10D (ATPase phospholipid transporting 10D (putative))
- IFIT3 (interferon induced protein with tetratricopeptide repeats 3)
- NFAT5 (nuclear factor of activated T cells 5)
- PPP1R12A (protein phosphatase 1 regulatory subunit 12A)
- NFKBIA (NFKB inhibitor alpha)
- ATF3 (activating transcription factor 3)
- ANKRD1 (ankyrin repeat domain 1)
- SCD (stearoyl-CoA desaturase)
- DSCAM (DS cell adhesion molecule)
- HSPA8 (heat shock protein family A (Hsp70) member 8)
- TXNIP (thioredoxin interacting protein)
- YWHAG (tyrosine 3-monooxygenase/tryptophan 5-monooxygenase activation protein gamma)
- RPS3 (ribosomal protein S3)
- UBE2H (ubiquitin conjugating enzyme E2 H)
- PHC3 (polyhomeotic homolog 3)
- NIPBL (NIPBL cohesin loading factor)
- ANKHD1 (ankyrin repeat and KH domain containing 1)
- HIVEP2 (HIVEP zinc finger 2)
- JARID2 (jumonji and AT-rich interaction domain containing 2)
- PCNX2 (pecanex 2)
- NFE2L2 (NFE2 like bZIP transcription factor 2)
- SKP1 (S-phase kinase associated protein 1)
- DNAJB1 (DnaJ heat shock protein family (Hsp40) member B1)
- UBAP2 (ubiquitin associated protein 2)
- NR4A3 (nuclear receptor subfamily 4 group A member 3)
- FBXL7 (F-box and leucine rich repeat protein 7)
- TTC19 (tetratricopeptide repeat domain 19)
- SUCLA2 (succinate-CoA ligase ADP-forming subunit beta)
- LRRC49 (leucine rich repeat containing 49)
- JMJD1C (jumonji domain containing 1C)
- CD55 (CD55 molecule (Cromer blood group))
- PRRC2C (proline rich coiled-coil 2C)
- DYNLL1 (dynein light chain LC8-type 1)
- PPP6R3 (protein phosphatase 6 regulatory subunit 3)
- MED13L (mediator complex subunit 13L)
- TOP1 (DNA topoisomerase I)
- BCKDHB (branched chain keto acid dehydrogenase E1 subunit beta)
- ARRDC3 (arrestin domain containing 3)
- ACYP2 (acylphosphatase 2)
- HSPA9 (heat shock protein family A (Hsp70) member 9)
- TNPO1 (transportin 1)
- EIF2AK2 (eukaryotic translation initiation factor 2 alpha kinase 2)
- EIF5 (eukaryotic translation initiation factor 5)
- HIBCH (3-hydroxyisobutyryl-CoA hydrolase)
- UBQLN1 (ubiquilin 1)
- HYCC1 (hyccin PI4KA lipid kinase complex subunit 1)
- AHNAK2 (AHNAK nucleoprotein 2)
- CEP295 (centrosomal protein 295)
- AGPS (alkylglycerone phosphate synthase)
- UCHL1 (ubiquitin C-terminal hydrolase L1)
- TOB1 (transducer of ERBB2, 1)
- ISG15 (ISG15 ubiquitin like modifier)
- ATRX (ATRX chromatin remodeler)
- CEP290 (centrosomal protein 290)
- GPBP1 (GC-rich promoter binding protein 1)
- ARID1A (AT-rich interaction domain 1A)
- HEXIM1 (HEXIM P-TEFb complex subunit 1)
- ZNF24 (zinc finger protein 24)
- KMT2E (lysine methyltransferase 2E (inactive))

Decreased expression (100):
- GAPDH (glyceraldehyde-3-phosphate dehydrogenase)
- VIM (vimentin)
- FNDC3B (fibronectin type III domain containing 3B)
- TMSB10 (thymosin beta 10)
- ERO1A (endoplasmic reticulum oxidoreductase 1 alpha)
- IGFBP3 (insulin like growth factor binding protein 3)
- UACA (uveal autoantigen with coiled-coil domains and ankyrin repeats)
- PLOD2 (procollagen-lysine,2-oxoglutarate 5-dioxygenase 2)
- DNER (delta/notch like EGF repeat containing)
- MACF1 (microtubule actin crosslinking factor 1)
- PTMA (prothymosin alpha)
- HILPDA (hypoxia inducible lipid droplet associated)
- CD44 (CD44 molecule (IN blood group))
- MT2A (metallothionein 2A)
- ITGA2 (integrin subunit alpha 2)
- NDRG1 (N-myc downstream regulated 1)
- HSP90B1 (heat shock protein 90 beta family member 1)
- NT5E (5'-nucleotidase ecto)
- LOC112694756 (uncharaterized LOC112694756)
- PITPNC1 (phosphatidylinositol transfer protein cytoplasmic 1)
- POTEF (POTE ankyrin domain family member F)
- FTH1 (ferritin heavy chain 1)
- ANGPTL4 (angiopoietin like 4)
- CAPRIN2 (caprin family member 2)
- SEMA3A (semaphorin 3A)
- AKAP12 (A-kinase anchoring protein 12)
- BASP1 (brain abundant membrane attached signal protein 1)
- FLNB (filamin B)
- ZMYND8 (zinc finger MYND-type containing 8)
- ERBIN (erbb2 interacting protein)
- AGAP1 (ArfGAP with GTPase domain, ankyrin repeat and PH domain 1)
- ASPH (aspartate beta-hydroxylase)
- THSD4 (thrombospondin type 1 domain containing 4)
- ERC2 (ELKS/RAB6-interacting/CAST family member 2)
- TM4SF1 (transmembrane 4 L six family member 1)
- MSN (moesin)
- SERPINE2 (serpin family E member 2)
- HMGA2 (high mobility group AT-hook 2)
- PHLDB2 (pleckstrin homology like domain family B member 2)
- ATXN1 (ataxin 1)
- YBX3 (Y-box binding protein 3)
- SASH1 (SAM and SH3 domain containing 1)
- TANC2 (tetratricopeptide repeat, ankyrin repeat and coiled-coil containing 2)
- SIPA1L3 (signal induced proliferation associated 1 like 3)
- RAI14 (retinoic acid induced 14)
- PYGL (glycogen phosphorylase L)
- TPM4 (tropomyosin 4)
- TBC1D8 (TBC1 domain family member 8)
- NALCN (sodium leak channel, non-selective)
- MAPKAP1 (MAPK associated protein 1)
- HSPA5 (heat shock protein family A (Hsp70) member 5)
- PBX3 (PBX homeobox 3)
- FMN1 (formin 1)
- EFNA5 (ephrin A5)
- ITGB1 (integrin subunit beta 1)
- ATP13A3 (ATPase 13A3)
- NEDD4 (NEDD4 E3 ubiquitin protein ligase)
- MYO9B (myosin IXB)
- MAP1B (microtubule associated protein 1B)
- IGF2 (insulin like growth factor 2)
- PHLDA1 (pleckstrin homology like domain family A member 1)
- FMNL2 (formin like 2)
- SETD5 (SET domain containing 5)
- MARCKS (myristoylated alanine rich protein kinase C substrate)
- SRGAP1 (SLIT-ROBO Rho GTPase activating protein 1)
- GPC6 (glypican 6)
- TPT1 (tumor protein, translationally-controlled 1)
- PFN1 (profilin 1)
- SPATS2L (spermatogenesis associated serine rich 2 like)
- ESYT2 (extended synaptotagmin 2)
- ACTG1 (actin gamma 1)
- DEK (DEK proto-oncogene)
- ATG7 (autophagy related 7)
- MCL1 (MCL1 apoptosis regulator, BCL2 family member)
- PDGFA (platelet derived growth factor subunit A)
- IER3 (immediate early response 3)
- IGF2BP3 (insulin like growth factor 2 mRNA binding protein 3)
- DGKD (diacylglycerol kinase delta)
- ANKRD37 (ankyrin repeat domain 37)
- LDHA (lactate dehydrogenase A)
- DERA (deoxyribose-phosphate aldolase)
- EPAS1 (endothelial PAS domain protein 1)
- RIN2 (Ras and Rab interactor 2)
- SERPINE1 (serpin family E member 1)
- SPOCK1 (SPARC (osteonectin), cwcv and kazal like domains proteoglycan 1)
- P4HA1 (prolyl 4-hydroxylase subunit alpha 1)
- CDH4 (cadherin 4)
- CALM1 (calmodulin 1)
- DDX17 (DEAD-box helicase 17)
- ARHGEF28 (Rho guanine nucleotide exchange factor 28)
- DOCK4 (dedicator of cytokinesis 4)
- PKM (pyruvate kinase M1/2)
- CNOT2 (CCR4-NOT transcription complex subunit 2)
- NPAS2 (neuronal PAS domain protein 2)
- KCNMA1 (potassium calcium-activated channel subfamily M alpha 1)
- PRSS23 (serine protease 23)
- NGLY1 (N-glycanase 1)
- BZW1 (basic leucine zipper and W2 domains 1)
- MAP3K5 (mitogen-activated protein kinase kinase kinase 5)
- CTNNA1 (catenin alpha 1)
